# idiopathic pulmonary fibrosis DOID-0050156 human GSE24206 sample 872

Organism: Homo sapiens
Source: Enrichr library Disease Perturbations from GEO
Set type: genes differentially expressed in disease samples or models against controls
Resource: http://www.ncbi.nlm.nih.gov/geo/

Up-regulated or higher (333):
SLC6A1, DYNLT2B, FANK1, FGG, ROPN1L, PLEKHS1, ECRG4, LGALS7B, PLPP2, CNTN3, GJB2, CRTAM, ITGA2, LOC102659288, SCN4B, COL8A2, CCDC17, CFAP251, IFIT1, SLFN13, OGN, CFAP126, MS4A14, MMP1, ALDH3A1,
ZBBX, ZMAT3, CEP126, PRSS12, SAXO2, CHST9, ENPP5, CCDC74A, LOC158402, PLPPR4, EIF1AY, ODAD4, HRH1, DAW1, BDKRB2, CCDC146, TTC29, LAMP5, IGFBP2, MUC5B, PLN, C11orf97, CIMAP3, CFAP300, SPP1,
TRPC6, HSPA4L, AGR2, ALDH1A3, FBXO15, ST6GALNAC1, USP9Y, CFAP276, TMEM190, EYA2, CXCL12, KRT6A, CFAP184, PCDHB14, NME5, PROM1, KRT14, HBA1, CP, CFAP45, DNAH12, VTCN1, CHI3L1, MS4A8, COL7A1,
CCDC170, DPT, C7orf57, CEP55, CRISPLD1, NAP1L3, CRABP2, C6, SPA17, ITLN1, UGT1A10, FCGR1BP, LTF, TWIST1, HS6ST2, HDC, CATSPERD, FHL2, LGSN, VCAM1, TNNI2, SFRP4, SFRP2, CRIP1, CD24,
SFN, COL10A1, DMBT1, RPS4Y1, RSAD2, ZNF750, CDH3, MUC16, APOBEC3B, CCND1, CFH, ZNF474, ZBED8, MMP7, XAF1, LRRC17, CDHR3, SLC4A4, SMIM31, PTGDS, CTSE, COL15A1, FAM162B, RTP4, ISG15,
ITGBL1, MMP10, PIERCE1, IFI44, COL14A1, ACE, DNAI2, COL1A2, ZNF711, EGFEM1P, SPMIP6, SCGB3A1, DSG3, KRT15, RSPH9, KRT13, CXCL14, EPHX1, IFI6, PRR15, MIR100HG, SERPIND1, CPXM1, SCGB2A1, SLN,
VANGL2, ALOX15, MEG8, GGH, CCDC78, SLC28A3, MX1, AQP5, FHOD3, UGT1A6, C12orf75, DNASE2B, EFHC1, MUC4, COL3A1, SLITRK6, TPPP3, ABCA13, COXFA4L3, FAT2, CIMIP1, CYP4X1, CIMIP2B, GALNT6, TSPAN1,
LOC100507455, CYP2S1, CAPS2, TOP6BL, MORN5, CFAP299, STEAP3, ZDHHC11, RYR1, PTGFRN, CAPN8, CYP24A1, CLIC6, CLDN1, ODAD1, PSD3, CXCL13, PRMT6, CFHR1, DYNLRB2, SPATA17, THY1, COL17A1, IGDCC4, GPR87,
MXRA5, DCSTAMP, ASPN, TMEM231, CCL18, PTPRZ1, LOC100505946, CLCA2, TSPAN8, DOK5, CXCL6, ADGB, MSMB, GREM1, LRRC46, TRBC1, SCGB1A1, CFAP53, DNAI7, DYDC2, TMEM232, IGFBP4, CCDC39, MFAP2, COL18A1,
TSPAN11, ADORA2B, DNAAF6, ERICH3, MMP13, KRT17, CTHRC1, FBLN2, CTSK, DNAH9, SCG5, TMPRSS4, SCARA3, SIX1, THBS2, SUSD5, GABRP, SYTL1, EGFL6, SULF1, ANO1, DSC3, SNTN, UBD, IFI44L,
COL1A1, AGBL2, TSGA10, SERPINB5, S100A2, EFHB, SLC27A2, CFAP70, AQP3, RSPH1, CAPS, MMP12, CHIT1, MGP, KDM5D, UGT1A4, LOC101927416, CCNA1, CFAP263, VSIG1, SERPINB4, HOATZ, CFAP210, DNAI4, KLHL13,
TFF3, APLNR, FAM81B, KCNN4, NELL2, TMEM45A, MDK, TNFRSF21, SLC44A4, TOGARAM2, BPIFA1, PAX8-AS1, BPIFB1, TRIP13, RSPH10B, CYP2F1, SERPINB2, FRMD6, VSNL1, RAB7B, BMPR1B, LRRN1, FBP1, C1orf54, RGS5,
LRRC34, ARMC3, SLC4A11, BCHE, SERPINI2, PENK, CYP27C1, PPBP, CXCL5, TEKT1, C1orf87, SERPINB11, KRT5, DNAI3, FNDC1, GSTA1, AKAP14, FCGR1CP, SERPINB3, COMP, CAPSL, HTRA4, TEKT2, CFAP95, SPATA18,
MNS1, LY6E, TREM2, IL13RA2, SPAG6, ANO3, ROBO2, FAM216B

Down-regulated or lower (267):
AASS, ABCA6, ACADL, ACAT2, ADAMTS1, ADAMTS8, ADGRG3, ADH1B, ADM, ADORA3, AGER, AGTR1, ALKAL2, ALOX15B, ANGPTL1, ANXA3, AOC3, AOX1, APOLD1, ARHGAP45, ATF3, ATP2B1-AS1, BANK1, BDNF, BHLHE40,
BTG2, BTNL8, BTNL9, C11orf96, C4BPA, CA3, CA4, CACNA2D3, CASS4, CBS, CCBE1, CCDC141, CCK, CCL2, CCL20, CCN1, CD177, CD69, CDC42-IT1, CEBPD, CHI3L2, CHRDL1, CLDN18, CLEC2B, CLEC4A,
CLEC4D, CLEC4E, CMTM2, CORO1A, CPB2, CRYAB, CSF3, CSF3R, CSRNP1, CTH, CXCL2, CXCL3, CXCL8, CXCR2, CYP51A1, DEFA3, DEFA4, DENND3, DGAT2, ECHDC3, EDNRB, EGR1, EGR2, EGR3, EPB41L5,
EVI2B, FAM107A, FCN3, FFAR2, FGL1, FIBIN, FKBP5, FLJ35700, FLT3, FMO5, FOS, FOSB, FPR1, FPR2, GADD45B, GALNT15, GAPT, GCA, GCOM1, GKN2, GLDN, GLT1D1, GPIHBP1, GPM6A, GPM6B,
GPX3, GRIA1, H2BC4, HERC2P3, HHIP, HHIP-AS1, HIF3A, HMGCS1, HSD11B1, HSD17B6, IDI1, IER2, IER3, IFRD1, IL18R1, IL18RAP, IL1R2, IL33R, IL6, INMT, INSIG1, IP6K3, IRS2, JUN, JUNB,
KLF2, KLF4, KLF6, LEAP2, LIFR, LINC00312, LINC00622, LINC00968, LOC100288781, LOC100288985, LOC100289049, LOC100505729, LOC100506699, LOC100510692, LOC101928307, LOC153577, LOC338620, LOC729218, LRRN3, LRRN4, LYVE1, MAFF, MAMDC2, MAMLD1, MAOA,
MAP3K8, MATN3, MFAP5, MGAM, MME, MMP8, MMRN1, MPEG1, MS4A15, MSMO1, MT-ND6, MT1M, MTARC1, MXD1, NAMPT, NCKAP5, NFE2, NFIL3, NFKBIZ, NLRP3, NR4A2, NR5A2, ODAM, OLAH, OLFM4,
ORM1, ORM2, OTULINL, P2RY1, P2RY13, PDE4B, PEBP4, PELI1, PGC, PIGA, PKHD1L1, PLA2G1B, PPP1R15A, PRELP, PROK2, PTGS2, PTPRB, PTPRG, PTX3, RASSF2, RFLNB, RGL4, RGS2, RHOH, RIPOR2,
RND1, RNF182, RPS16P5, RTKN2, RXFP1, S100A12, S100A8, SAMSN1, SCN7A, SDR16C5, SELE, SELL, SERPINA3, SERTM1, SIGLEC10, SIGLEC12, SLC1A1, SLC25A25, SLC2A14, SLC2A3, SLC39A8, SLCO4A1, SLIT2, SNORA28, SOCS3,
SPARCL1, SPINK1, SPOCK1, SPRY4-IT1, SRPX, ST6GALNAC3, STARD13-AS, STX11, SULT1B1, SVEP1, SYTL5, TARP, TBXAS1, TCF21, TDRD9, TENT5B, TGFBR3, THBS1, THSD7A, TIMP3, TIMP4, TLR4, TMEM97, TMTC1, TNFAIP3,
TNFRSF10D, TNFRSF17, TNNC1, TRHDE, TSPAN7, VEGFD, VGLL3, VNN1, VNN2, VSIR, WASF3, XIST, ZBED2, ZC3H12A, ZFP36, ZNF331, ZNF385B

Study: GSE24206
